Gene list: Genes Down-Regulated In HD Grade 4 Markers In Human Caudate Nucleus (HG-U133A) GSE3790
Species: Homo sapiens
Database: Enrichr library HDSigDB Human 2021
Study: GSE3790
Set type: gene signatures collected for Huntington's disease research
Resource: https://www.hdinhd.org/

Genes (241):
AAK1, ABR, ACLY, ACRV1, ACTL6B, ACTN1, ACTN2, ADAM23, ADGRL1, ADGRL2, ARF3, ARHGAP33, ARHGAP35, ARHGDIA, ARHGEF11, ARHGEF4, ARPP19, ATP13A2, ATP1A1, ATP2B3, ATP6V0C, ATRNL1, BAIAP2, BATF3, BRSK2,
BTBD2, BTBD8, BUB1B-PAK6, C2CD2L, CACNA1B, CACNA1H, CACNA1I, CACNB3, CALM3, CALY, CAMK1G, CAMKV, CAMTA2, CAP2, CASD1, CBX6, CCDC92, CCNO, CDH4, CDK16, CDK5, CLIP3, CNTNAP1, CRELD1, CTPS1,
CX3CL1, DBN1, DBP, DCTN1, DEAF1, DENND4B, DGKA, DHX30, DLG4, DLGAP4, DLL3, DLX6, DMTN, DOCK3, DPYSL4, DRD1, DRD2, DTX3, DUSP5, DUSP8, EFNB3, EFR3B, EHMT2, EPHB6, ETV1,
EVL, F8A1, F8A2, F8A3, FAM110B, FAM117A, FAM149A, FAM89B, FAR2, FBXO41, FGF14, FKBP1A, FKBP1C, FOXP1, FSCN1, FXYD7, GABRA4, GABRB3, GAS7, GBF1, GLCE, GLRX3, GLS2, GNA11, GNAL,
GNG7, GPR137, GPR6, GRIA1, GRIN1, GRIN2A, HCN2, HIC2, HSPA12A, HYOU1, ICAM5, IL17RA, ILRUN, INHA, INPP4A, ITPR1, JPT1, KATNB1, KCNAB2, KCNK2, KCNQ2, KIAA0513, KIF3C, KIF5A, KLC2,
LARGE1, LARP1, LGALS8, LMO7, LPCAT4, LPIN1, LY6E, LZTS1, MAP1A, MAP1S, MAP2K2, MAP3K12, MAPK9, MAPRE3, MARS1, MATK, MBTPS1, ME3, MECP2, MGAT3, MGAT4B, MME, MYH9, NCAN, NDRG4,
NECAB2, NOMO1, NOMO2, NOMO3, NOVA2, NPAS2, NPRL3, NPY5R, NRXN3, NSG1, PAK6, PASK, PCNT, PCSK2, PDE1B, PDK2, PIP5K1C, PKNOX2, PPP1R16B, PPP2R1A, PRKAR1B, PRKCD, PRKCH, PRMT8, PRRC2B,
PSD, PSD3, PTK2B, RAP1GAP2, RAP2A, RAP2B, RARB, RASGRP2, RBFOX2, RBMS1, REPS2, RGS14, RHOBTB2, RIPOR1, RNF123, RNF19B, RNF208, RNF44, RPE, RPEL1, RUNDC3A, RUSC1, SBF1, SCARB1, SCN3B,
SEL1L, SENP3, SGSM2, SLC7A8, SLC8A2, SLC9D1, SMARCA4, SORBS2, SPOCK2, SRM, STK26, STRN4, STXBP1, SUSD4, SYN1, SYT2, SYT5, TBC1D30, TMCC1, TMEM120B, TMEM131L, TMEM59L, TMEM74B, TMEM94, TMOD2,
TNK2, TOMM34, TRANK1, TRIO, TUBB2A, TUBB2B, TUBGCP4, UCHL1, ULK1, UQCC1, USP11, UTRN, WASF1, YWHAZ, ZBTB7A, ZFHX3
